Organism: Homo sapiens
Source: Harmonizome dataset LINCS L1000 CMAP Chemical Perturbation Consensus Signatures
Set type: small molecule perturbation
Association: gene-small molecule associations by differential expression of gene following small molecule perturbation
Measurement: gene expression by L1000 assay

Increased expression (23):
BAD, ETV2, CAMK2G, SPACA9, GNAI1, PCDH7, FOXB1, SLC22A11, ZNF749, PRKN, TDRKH, FBXL5, BACE2, KLHL12, SMG7-AS1, RCBTB1, FXYD3, SPATA6L, SCRT1, TACR3, PYGL, RSPH14, CBLC

Decreased expression (32):
- POLG2 (DNA polymerase gamma 2, accessory subunit)
- KCNA4 (potassium voltage-gated channel subfamily A member 4)
- CRYGD (crystallin gamma D)
- RPS5 (ribosomal protein S5)
- CCDC71 (coiled-coil domain containing 71)
- AOC4P (amine oxidase copper containing 4, pseudogene)
- VRTN (vertebrae development associated)
- RBM17 (RNA binding motif protein 17)
- F7 (coagulation factor VII)
- CCDC7 (coiled-coil domain containing 7)
- SIX3 (SIX homeobox 3)
- LINC00652 (long independently transcribed non-coding RNA 652)
- KCNC3 (potassium voltage-gated channel subfamily C member 3)
- HTR1E (5-hydroxytryptamine receptor 1E)
- KIAA0586 (KIAA0586)
- MATK (megakaryocyte-associated tyrosine kinase)
- CNPY4 (canopy FGF signaling regulator 4)
- NCR2 (natural cytotoxicity triggering receptor 2)
- UNC13A (unc-13 homolog A)
- SYT2 (synaptotagmin 2)
- GP1BB (glycoprotein Ib platelet subunit beta)
- PFKFB4 (6-phosphofructo-2-kinase/fructose-2,6-biphosphatase 4)
- XYLT1 (xylosyltransferase 1)
- GDF5 (growth differentiation factor 5)
- ACOT9 (acyl-CoA thioesterase 9)
- MYO15A (myosin XVA)
- FGF23 (fibroblast growth factor 23)
- ZFHX2 (zinc finger homeobox 2)
- VIPR2 (vasoactive intestinal peptide receptor 2)
- OR1F1 (olfactory receptor family 1 subfamily F member 1)
- SAMD14 (sterile alpha motif domain containing 14)
- DSPP (dentin sialophosphoprotein)

Gene set: BRD-K24690085
